CPC005 HA1E 6H-BRD-K31342827-10.0
Homo sapiens, Enrichr library LINCS L1000 Chem Pert

Set type: genes differentially expressed after treatment with a drug or compound
Resource: https://clue.io/

Up-regulated or higher (85):
AASS ABCE1 ADCY9 AGGF1 AHCYL2 ALDH3A2 ARFGAP1 ATOSB BABAM2 BCKDHB C2orf68 CCL13 CDC14A CDC45 CDK10 CLPX COX7C CPA2 CSF3 CTF1 DCAF11 DIPK2B DPF2 DSG2 DTNB
EHD2 EP400 EPB41L1 FRMPD1 GAPDH GFAP GNA15 HFE HIC2 HNRNPL HTR5A HUNK HUS1 IFT81 INPP5B IQSEC3 ITCH ITGA2B ITGB4 JMJD7 KANSL1L KAZALD1 KCND3 KCNJ12 KDM3A
KRT5 LAMP2 LOC100287483 LPGAT1 MAT2A MROH9 MYOZ1 NAXD NOTCH1 NR0B1 NR0B2 NRP1 NRSN2 NRTN OGT P2RY2 PGAM1 PGGT1B PIGF PPFIBP2 PPIA PREPL PRNP PROS1 PRPF18
PSMD10 PYY RETREG2 SHTN1 STAMBP SYNRG TANC2 TCF3 THRA ZSWIM8

Down-regulated or lower (58):
VPS28, CUL5, EGR4, BLVRA, FEZ2, CFLAR, CALM1, MTCL1, ADCY2, CAPN1, EDNRB, TFDP1, GPI, ASAP3, B4GALT7, ALDH18A1, ACTL7A, GCAT, ZKSCAN5, UFM1, DOCK5, WNT6, DPY19L2P2, DKK3, SOX11,
ATP5PB, DRAM1, PHKG2, SLC25A16, SMYD3, SMNDC1, CENPE, CASP2, CLDN7, CEACAM5, CDC27, BCR, CHD7, ATXN7L1, ASPH, BCLAF1, NUSAP1, HES1, BBIP1, CENPM, BAZ2A, LOXL3, FUBP1, ESR1, PCM1,
DHRS2, ATP2A3, HHEX, CACNB1, ABCD3, RAC2, ARRB2, ITGA5
